Set: CRCGN014_HEPG2_3H:D20
Species: Homo sapiens
Database: Harmonizome dataset Carcinogenome Chemical Perturbation Carcinogenicity Signatures
Description: 9-ethyl-9h-carbazol-3-amine hydrochloride 20.26 um perturbation at 3 h in HEPG2 (Carcinogenome)
Set type: small molecule perturbation
Association: gene-small molecule perturbation associations by differential expression of gene following small molecule perturbation
Measurement: gene expression by L1000 assay

Increased expression (54):
CIAO3, NUDT9, CCL2, IKBKE, CASP10, TIMM22, CXCL2, ANO1, GPER1, PACSIN3, STIMATE, VENTX, MEST, TAC4, BZW2, HSPA1A, PLA2G2E, DECR2, RRS1, MMP24, CD38, MMP15, CDC45, CSGALNACT1, SCYL3,
AVPR1B, SOX18, ACVRL1, SSX5, OR10C1, SOCS2, XKR8, JMJD4, WNT1, LPAR6, RXRG, SUCLA2, PRDM12, ELSPBP1, ARFGAP2, AMBRA1, HKDC1, XPA, PPM1F, TPO, SLC68A1, DENND10, CCKAR, KRT14, FAM124B,
SATB1, KCNN1, TCL1B, KLHL9

Decreased expression (29):
PCNA, ADI1, TLR4, CDC20, CCDC86, CCNB2, MAPK13, CASP7, NGRN, HLA-DMA, GNAS, NR2F6, PLEKHJ1, TOMM6, TEAD3, EDEM1, PPP1R26, SNRPB, EIF5, TMEM230, SF3B2, GORASP1, CCDC15, ZNF165, MEA1,
CST1, LTBP1, PPP1R9A, MEX3C
